Screen: Increased/decreased drug resistance in A-549, JQ1 1 µM (part 1 of 3)
Species: Homo sapiens
Database: BioGRID ORCS
Description: Authors screened for genes whose loss conferred resistance (positive beta score) or sensitivity (negative beta score) to JQ1
Cells: A-549 (Non-Small Cell Lung Adenocarcinoma Cell Line)
Setup: Drug Exposure, 9 Days, JQ1 1 µM
Phenotype: response to chemicals
Library: GECKO v2 (CRISPRn, knockout, Cas9)
Format: Pool, positive and negative selection
Genes scored: 9487
Analysis: MAGeCK-MLE
Hit criterion: Score.2 (FDR) < 0.05
Study: Gobbi G (2019), PMID 31406246

Hits (9463):
TBC1D3H, H2AC19, KRTAP2-2, IARS2, PRR5-ARHGAP8, MIR548I3, LRRC24, SBNO1, CSTF1, MED14, TRAPPC11, PLN, SRP72, VCP, ITPKB, SOD1, CWC25, CSNK2B, BIVM-ERCC5, TRAPPC4, PKMYT1, NELFB, BLTP2, TRNT1, CENPM,
TTI2, EIF2B2, CHMP7, POLE2, DDX39B, VSIG10, EIF3J, TP53RK, DDX6, NKX6-3, AKAP3, SPATA31D4, GINS2, ADAT3, KRTAP9-2, ENDOV, USP17L5, DOLK, PTGES3L-AARSD1, SKP1, ALG9, ELP1, SPC25, ETV1, ZBTB24,
NAA25, TSACC, MAD2L2, MYO10, SMARCA5, MEN1, DDX56, ZNF407, NIT2, RAD51D, SPANXA2, OTUD4, KMT2D, PPP4C, TAF11, GTF2B, RRP9, SCO2, ZNF580, UBL5, CAPN3, RBM22, DHX9, CDK12, CDK11A,
KMT2A, ZSWIM8, MIR1206, TPM2, ALG2, TOP3A, HDHD2, WDR74, FAM76B, SPATA31A7, NELFA, ZBTB11, PIGS, SGCB, MIR6783, THOC3, CEP97, MAPKAP1, SRBD1, KIF20B, USP37, SLC36A1, NAGS, COPS2, PCYT2,
EXOSC2, PPY, GTF2E2, DUSP1, SKA2, CLN6, CRYGC, MED22, NCLN, ANKRD13D, TRIM58, ZNF274, NIFK, MAP4, AGXT, MIR297, IFT43, PDLIM7, GTF3C2, DUSP3, MTHFD2, NCAPG2, SELPLG, RBM27, ZFAND2A,
IGBP1, EDF1, EXOSC10, CACNB1, FAM221B, ATP5PO, CRACR2B, MIR4733, MRPL53, UBE4A, DHX36, MIR378A, ZNF225, LRSAM1, DNAJB8, PDAP1, UBE3A, PCED1B, CDC6, MIR5706, SAFB, CWC15, PI3, HSD17B7, SPRR2E,
NBR1, MATK, CCDC112, DNMT3B, COL5A1, TTLL9, ART1, ZP1, FBXL19, NCF4, EIF3H, SHISA4, TBC1D10B, EML4, COG3, AP3B2, SH3TC1, F10, DBR1, RBX1, MIR346, TSR3, DNAI1, SRD5A3, KRTAP3-1,
MIR1303, LRRC23, VSX2, KIF6, ADGRG1, MIR3153, PINLYP, LINGO4, CERS4, SPINK14, FTMT, HSD17B6, SRP68, CEP192, SNRNP40, CDC16, ALG14, POLR3E, GTF3C4, GATAD2A, POLR3H, JPT1, EFNA3, SLC25A26, MIR4538,
CDK3, BCL3, 10638, SRPRA, MED8, DMAP1, ZNG1E, BASP1, POLR2C, TRMT6, DPYS, SMC5, MIR4446, LRRC34, ST8SIA6, SDCBP2, ZYX, ADM5, ADCY3, TMA16, SOX12, KLK6, UTP15, GATA5, SNX8,
EDRF1, KLF8, RHOU, RUSC1, SEC24A, ARHGDIG, GLI2, TROAP, GRIK5, PTPN11, SLCO4A1, TBC1D31, VEZT, ANXA8L1, MICOS10, IMP3, GPT2, CFAP91, DLGAP2, PLPPR1, SEM1, WDR83, JMJD6, COLEC12, MIR4322,
UBIAD1, TIMM50, EGR2, RPP21, LUC7L3, CCDC47, CCDC30, NEDD8, GRPEL1, CLDN14, TSEN2, ENTREP2, CUL1, UXT, PPP1R3F, PSMD11, RABGGTB, ANKRD54, MASTL, PLCD1, PRRG1, HEMK2, CERS3, H3C15, GID8,
KIF1A, RIOK2, ACTG1, DYRK1A, XKRX, SCG2, STX2, MIR6165, SLC4A8, TNFSF9, RBM41, SVOPL, TEDC2, PSTK, TRIM64, GJA10, IL17D, E4F1, MFN2, ECHDC3, CYTH1, MIR2054, CTU2, LARP1, MYO18A,
PAX9, HDHD3, MIR5092, MIR3646, BRMS1, PRRG4, ANK1, ARHGEF12, SEPTIN4, PPP2R1A, RSPO4, GDPD5, EFCAB3, REX1BD, MIR4679-1, PPIF, TMEM134, PCDHGA8, STT3B, HELZ, GARIN1A, KLF16, TTC36, DUSP26, RAD9A,
SEC14L5, ITM2C, SEC16A, TMEM223, CHST13, CCNA2, FMO5, GNLY, PPM1K, CCDC170, OR51Q1, IPO4, JHY, KNL1, WNT7A, LHX1, MEIS2, OTX1, MIR3182, VCAN, UCKL1, GNG13, TPH2, CNTNAP3B, POU6F1,
EXOC1, NOC4L, YARS1, EPHA4, MZF1, TMA7, MIR3652, MRPS18C, ZC3HAV1L, ZNF782, B3GALT1, KRT16, ZNF613, VAX2, MANBA, MNAT1, TRMT5, ADGRF3, MIR579, MIR3621, TRERF1, DLG1, TSR1, EIF2D, HS3ST3A1,
ING3, MIR296, ABHD10, TBCA, XPA, IMPDH2, SNU13, KLHL31, DEFB121, TTC27, TBC1D25, LRG1, COXFA4L2, SINHCAF, FAXDC2, SPP2, CGB7, KRTAP29-1, MIR3156-2, MCRIP2, FXN, TDP2, FNTA, PPA2, HCFC1R1,
CIROZ, CHAD, PCDHA8, RASSF8, SRP54, TMEM235, MAP6, PRELID3B, TP53INP2, PUM3, XRCC6, SPANXN3, NREP, BNIP5, SCN1B, PSG1, FOXA1, LHFPL4, TRIM71, CYB5R4, SEC14L3, SELP, TMEM130, SLC28A1, IGFLR1,
NOCT, RTF2, RGS7, TSGA13, HTR1B, ARSG, RPS4Y2, MLST8, DRICH1, DSTN, CLUL1, HNRNPK, PGAM1, SLC44A3, PRR22, VCY1B, CHST6, PAQR5, ANO6, CCNP, TEAD3, PIK3CB, SYNGR2, FAU, SFN,
MRPL41, SLC25A11, HMGB4, MIR1185-2, OSCAR, PCDHB16, AIRIM, ACTB, KDM6A, NOL9, GPR149, INTS7, SLC12A2, UBE3D, CLDN22, SLC6A8, CBARP, KDR, TEAD1, BACC1, CRCT1, DNTTIP1, NKAP, MIR7108, CLCF1,
DUOXA2, DDX59, ZNF567, ZNF800, HSBP1, LCP1, UBR2, RPL38, NAA38, AP4E1, KRTAP4-2, LAMB2, DDX1, UQCRC2, UBE2O, MOGAT2, BAZ2B, ALOX5, RPS19BP1, HTRA1, CASP2, PHYH, CMKLR2, VIRMA, DEFA4,
ADAM8, BLMH, CPSF2, DIDO1, CLNS1A, DNAJC17, HCAR1, SCGB1C2, DCLRE1B, KLRC3, ZNF175, SNRNP48, KRTAP4-9, HEXIM2, PLAAT3, SH3RF2, SLC25A6_X, TMEM50A, MMP2, KIAA1217, HUS1, FAM53A, NVL, PAK2, CNTNAP3,
MIR4769, NUBP2, ZCCHC10, MMP26, TNS1, KDM4A, ZNF160, SS18L2, GPX1, CDH15, 100500840, EIF1AD, CLRN2, HELLS, RAD23B, SOCS3, MRPL12, TCAP, CASKIN2, PRL, BBS7, MRPL9, PKN2, DUS3L, MIR4665,
CPED1, KIF14, ERI2, TSPAN16, TFAP2D, CLDN19, FAM204A, KCNJ1, CCDC39, NUP62, MIR6074, BCL7C, TEFM, FGFBP2, VTA1, TMEM150A, RHOT2, LGI4, WDR45, TRAPPC8, EHD2, HEMGN, EBF2, BCL7A, KRTAP9-4,
CCDC91, KIR2DL3, ULK2, EXOSC1, MIR548A1, UROD, RTRAF, GNG11, CFAP298, CPA4, MIR3156-1, PRY2, PPFIBP1, OARD1, SPATA31C2, EID2, ZMYM2, PMPCA, EIF4EBP1, CHPT1, TRAPPC5, UBQLN4, OR4D5, SLC34A3, TIMM23,
AGT, KLHL36, ECHDC2, RET, MMP19, USP25, UBA2, MAMDC4, TPRN, GABRG2, LARP7, EXOC3L1, TRAPPC1, METRN, GANAB, AMER3, DYRK2, PDCD2L, ELAPOR1, MEMO1, GCC1, SKOR1, MYO1G, FAM53B, ZNF304,
IGSF21, PRKCH, MIR4649, LTA4H, DNAAF3, SRMS, ADAMTSL3, ATP5F1A, ARRB1, NCBP3, RPS6KA1, PRKACA, TLCD3B, OR5AN1, PLEKHA8, SNRPC, KPTN, PDHA1, CHMP1A, GARNL3, CLN3, DUXA, NAV2, COA1, FOXD2,
ZNF174, SALL1, DXO, EBF4, ZDHHC22, LAMA2, FADS6, ALYREF, OXER1, CRIPTO, ECI1, PIK3R4, FEM1A, PDCL3, FPGS, USP10, HECTD1, FADS2, FUBP1, PSMD3, RABL2A, MFAP4, HGD, MYH9, CCNK,
ING1, HYOU1, RASGEF1A, VKORC1L1, MIR548L, ELP6, OR2A4, KDM5D, FOXC2, WDR26, DTD1, KRT17, ENO1, HIRIP3, XRCC2, CIMIP2A, CASC3, WDR33, KIF19, NUS1, MPI, ACOT13, ASB10, EXOSC6, MIR549A,
SSH3, CIMIP2B, INMT, ODAD3, SHISA8, ZNF676, PCBP2, OR5T3, RNMT, IFNA16, MIR8084, CHEK1, VPS11, KLHL6, KRTAP4-4, MGAT4B, THUMPD2, ACP4, APOA1, RFC3, NUCB2, SLC38A7, INTS8, B3GNT9, VGLL2,
WNT7B, CELSR1, CDK5RAP2, MIR8059, RDH5, SP1, SEPSECS, CD300LD-AS1, MED18, PAEP, BUD13, RRAS2, SAXO5, LYNX1, DOK5, TXNDC9, ACSF2, ZNF112, HEATR9, CFAP53, SLC5A10, ACRBP, KIF2C, RELCH, DNAJA3,
PIH1D1, GFER, MAGEB6, TAF3, DDX20, CCDC106, GRM7, GNAI2, CACNG5, SLF2, RBMY1J, IL27RA, RABGGTA, BUD23, CADM1, KNOP1, PPP1R21, ACTR8, NOP10, PARP4, TAPT1, DDI2, GPR150, NUF2, LONP1,
TCIRG1, SPDL1, MAFK, STAM2, FUT7, TIPE3, IRX3, INO80C, SPATA18, UBE2J2, TMSB10, FBXO2, C14orf119, NFS1, WDR44, GUCY1A2, FCGR3B, RNF144B, MOCS2, MIR548AH, H3C8, KCNQ4, GLI4, CDKN2D, HSF2,
FLT3LG, MIOS, LIME1, RAPGEF2, TNFSF15, TMEM126A, OR5H1, OR5B17, BAHD1, PRSS53, NEDD4, CLCN4, ATP8A1, SMIM43, NDUFAB1, PTCD2, MMD, DNAJA4, ZMIZ2, CHI3L2, ZNF41, BAGE2, CLMP, TPX2, TPRA1,
ASL, TATDN2, ATP4A, ABCF2, LMNB1, CIMAP1A, ARRB2, TAF1, HCN4, TLCD5, TTC23, OSTM1, MMP7, SIVA1, HSPE1-MOB4, SPPL2B, RWDD4, MAPK1, SNAPC2, OR1L3, YEATS4, SSBP2, BRF1, RPL13, PPP3R1,
ACBD6, MRM2, DICER1, OR1J2, PHLDA2, SLC9A6, HARS1, DEFA6, MED30, NME1-NME2, NDRG2, OTUB2, SLC26A2, DEFB134, EIF4A3, SAE1, ATIC, IL24, FAM237A, ZNF562, MIR1305, MANF, DTWD2, MIR4516, PPIA,
SCMH1, ZNF624, CINP, TOM1L1, MIR4308, SPRING1, CABLES1, NUP88, QARS1, GGN, MICA, CLASRP, HCLS1, TMEM150C, EIF3I, CMTM8, SH2D1A, ADAMTSL1, MIR6888, HSCB, WNK3, PPP1R11, CAPSL, SENP2, EED,
SRF, KDM2B, DCLK3, CHRNA2, CIAO2B, ENPP6, CREB3L2-AS1, NOLC1, PLAU, MEX3C, KCNE3, EFNB3, ULK4, TEX44, MIR4295, SLC5A11, WFIKKN1, PSMA8, POM121L2, MRPL50, ARHGAP12, AEBP1, RAB6B, MSTO1, TCEAL3,
HADH, CCDC13, ATP13A1, CFAP206, CIITA, ARGLU1, FES, TOLLIP, FAM124A, MIR552, CTCFL, MYBL1, TUBA3D, CLDN18, TPBG, ADRM1, ANAPC5, SPMAP2, XKR6, FGF7, MCMBP, MIR521-1, SMCP, RALB, CCNL1,
TCTN2, LUC7L2, ATP10A, PAX5, CIB1, NCS1, RBMXL3, GABRA5, PDZD7, SAMD9, MIR5001, ESYT3, GPSM2, KIAA1586, CA3, IRS1, FERMT2, UBE2D2, LASP1, PCDHA5, L3MBTL2, CHCT1, SLF1, FAM9A, TRIM63,
ZDHHC21, BRINP1, RHOXF2, ANKRD36, MCM4, TWIST1, PLCG2, ELAVL4, RRP36, NFIL3, XAF1, ZPBP2, ADCY9, FBXL17, HOXA11, TNNT3, VPS16, UGT8, AGL, CAPZB, ARFRP1, TAC4, SEPTIN14, SEC11C, EEF1E1,
BARHL2, GABRG3, GPD1, NTAN1, HCRTR1, NAIP, MINDY4, MIR149, DNAJB6, XDH, PRIM2, MYH2, DCUN1D1, SNX16, ALDH6A1, SLC26A5, NDUFA6, AGXT2, GALC, FTHL18P, TBX6, FTCD, OR52B4, ACOX1, TBR1,
MTA3, SULT1C2, VMA22, ADAM28, RBM19, MIR497, ACBD7, CFAP58, MATR3, MOB1A, PSMB4, CTAGE4, MIR4283-2, DDAH2, PEG10, EMX1, KRT33B, ANKIB1, CENPH, RFC2, NPM2, FAM3A, LRRC25, ZFHX3, POLE3,
HPGDS, CSRNP1, PCF11, NEFM, CIRBP, CBLN2, IFT70B, TBX4, MCM5, SLAMF8, CTSH, OR2L2, RBM17, OR9I1, PIP5K1A, DNAJC27, CRYGA, MICU2, CLDN9, TTC16, SPRY2, IFT74, BRPF1, HSPA13, TUBG1,
UBE2H, BANK1, MAP2, MIR6848, SOX21, IL34, PSD, MIR524, TMEM14A, FARSB, DDX47, MDK, MIR190A, ALAS2, DUSP19, HLA-DQB1, GAS7, MIR6881, ZSCAN4, RETREG3, UBE2I, LDHB, PRKD3, MIR151A, HOMEZ,
GFI1B, IER2, SLIT2, GUCA2A, RANBP9, ACYP2, NOMO3, MIR339, IRGC, NEU4, NGLY1, PABPC4, RPL36AL, BMP6, ZC3H8, IKBKG, MOB3A, LARS1, RNASEH2C, RBFOX3, UBXN7, CD101, MIR548U, NCOA3, H2BC21,
USP53, NPVF, CLDN3, KLRC2, SRRM4, SET, GPR19, ERGIC3, OR52N5, VDAC3, CTDP1, PRPF8, FTH1, CPSF4, ACSBG2, OR2T29, MUC1, MIMS2, MIR302D, SLC25A30, SSX5, AGPAT2, PAM16, SULT6B1, TMEM141,
GOLGA7B, TMOD1, NUSAP1, GINS3, UBOX5, ARL2, FNDC11, SLC25A29, NFU1, GTF2A1, MSANTD2, CENPW, SAMSN1, SLC35G2, NTNG2, MIR4786, PTPN18, CHST11, CDH26, OR1E2, MIR6503, TRIM43, TRIML1, GNG12, PCCB,
UBE2N, MIR6879, MIRLET7F2, MIR614, THRAP3, KIF13A, SEPHS2, IFTAP, GOLGA6L6, USP12, OR10H4, MIR3926-2, PLPP2, POTEI, PRKAG2, RNF225, C1D, RBM39, TAS2R40, RNASE2, LY96, ZNF346, MARK1, EIF2B3, RIMS1,
IL10RA, MTMR11, TOMM70, ARHGAP11A, RRP12, NUDT10, MIR6813, LRRC47, THBS3, TMEM204, MYO7A, CLEC4E, DHX15, FUT6, LCMT2, LCN2, F9, SEC61B, THOC7, EIF2AK2, ARR3, SSB, MIR7106, C15orf62, CFAP90,
DNASE1L2, DSC3, CBY1, FADD, RASSF1, H2AX, UBA1, GNAT2, HSF4, LRRC4C, MIR7846, TEX28, SAMD14, FBLN5, COTL1, CARHSP1, TMEM200B, SPTBN4, MYD88, SNX9, MIR6821, CCDC97, GNB5, ZXDA, PIK3CA,
IL3, DDX19B, MIP, ARHGEF10, POLR1C, OR4B1, KCNMB1, MRPL10, NPC1, GSTP1, LINC01465, PHF2, SLC31A1, SUOX, MIR140, HOMER3, USPL1, SRGAP1, RFPL4B, SPANXN4, MIR550A2, TMEM176B, TAF1C, RRBP1, ATF5,
OR52J3, CADM4, RANGRF, MIR6791, ASXL2, ZNF555, PIGL, PPM1G, RFXAP, MIR6785, PRKCE, MIR6869, TARS1, RPL13A, GALR3, USP31, SIL1, BRD9, ADAMTSL5, C5, DDIT3, ERF, MIR3923, APBB1, TAF5,
KLRB1, FAF2, CDC26, MIR3622B, RNF122, DYNC1LI1, SMARCD2, CD4, ODF2L, MTFR1, SV2A, SPAG8, GPRIN1, CAPG, RAD50, OR14C36, TTC19, CRELD1, PHLPP2, PAX7, RPS28, ELF3, TGIF2-RAB5IF, SAP18, TYMS,
HERC1, TGFBR1, NDUFB6, MYO1D, CCP110, PSMA3, TMOD4, FGB, ATAD1, TAF5L, CEBPZ, RASL11B, MEGF9, ARL4C, SPMIP9, MIR629, RRS1, DKK1, GINS1, ORMDL1, EEA1, AKR1C3, ATP8B3, MUC5B, MMP14,
TLR3, GDPGP1, GTPBP4, ZNF705B, ALKBH8, PTGER3, RNF103-CHMP3, E2F7, ATF3, JPH4, BRD4, ETF1, NPS, PMS1, NFIX, PRR32, CELF4, CHRNA7, GCSAML, ARPP19, TEN1, CACNG8, POP4, EXOG, GTF2H2C_2,
PBOV1, SRP14, POTEH, TMEM39B, MYL7, RAPGEFL1, IDI1, PDE4A, ELAC2, DHRS7C, JUN, ANO7, GGA3, CALN1, NPBWR1, CUZD1, DYRK3, HINT3, TLR6, PIM1, TMEM244, PGRMC2, OSBPL8, MRPL34, PTPRR,
C1orf115, ZNF808, EXOC8, KATNB1, SLC49A4, AFDN, ABCE1, NFX1, BAP1, CPPED1, PIM3, DLX1, MIR4314, AOX1, RTEL1, CYB5D1, GRHL2, ZNF792, PIK3R6, PGGT1B, TNFRSF13C, FASTKD5, PRIM1, TINAG, COX8C,
CEP104, SYNPO, SLC4A2, TRIM54, ZNF250, ZBTB6, CACYBP, TEF, INO80B, TMEM126B, HNRNPAB, MTOR, AQP9, PCARE, BMP3, AVPR2, CHMP4B, IGSF5, TFIP11, PHACTR3, MARCKS, RCN3, TACR1, ZCCHC2, MIR4526,
EHBP1, C1QL2, BARX2, ZNF35, RGS21, ORC6, TRIM37, RBBP8NL, SLC27A4, UBXN2A, SLC16A10, SRCAP-AS1, UPF3A, NEK4, YME1L1, ASAP3, MPZ, ERCC3, PDCD1LG2, POMT2, MIR8070, SIGLEC11, STH, KLHL20, DDX5,
AIFM1, TCL1B, RPS16, EXTL3, HAL, PCDHA6, ARHGAP42, REG3G, AZI2, HSPA14, YTHDF3, INO80D, ARHGEF17, WNT9B, INTS6L, FOXK2, KRTAP10-5, FOXE3, C11orf96, MIR3610, CCDC34, OXA1L, CORO7-PAM16, CLPSL1, DUOXA1,
CKS1B, OR2T2, HMGN1, SCP2, ZNF19, LRRC59, NIM1K, DEPP1, RDH16, MIGA2, DEFB133, PPP2R5E, EDDM3B, SIRPB1, AP3M1, MIR4435-2, PROKR1, RGL1, SLC25A46, NRBP1, NAP1L1, MIR1912, MIR1302-4, MRPL51, ABCC2,
BCLAF1, PEX11B, SHC2, EIF4G2, C11orf91, KBTBD12, USP43, NDUFV3, PI4K2B, MYH14, TMEM184C, ZC4H2, LRRC37A2, TSEN54, VASH2, NUAK2, PRICKLE4, TUT1, CLCA4, MEDAG, MARCHF7, KLHDC8A, XPO5, DHX16, SUMO3,
MAST4, ATOX1, RAB11B, EAF2, C17orf100, METTL2A, SLC22A6, OR11H4, NSUN2, C10orf95, AGPS, ZNF860, GDAP2, ITSN2, SARNP, EOLA1, NUP153, ARF3, PGM2, RFT1, KANSL3, PTGES, OR4M2, CCL1, NT5DC1,
MRPL18, CRHR1, TIRAP, USP54, H2BC12, ZNF706, P2RY4, OR4F6, PSMG2, DMXL1, TMEM59L, MYPOP, SLIT1, REPS2, SHLD1, CEP350, RNF44, FGF5, KRTCAP2, ADAM23, KASH5, RALBP1, NR2E3, PLK4, TMEM131L,
DNAH5, MIR4521, SLC22A4, CLIC1, ERMN, PYROXD1, LRRC7, EEF1AKMT2, DDX43, NPM1, ITGA8, NDUFA13, GRK6, ZNF557, NR1H3, ZNF335, PTH2, NLRC3, MYLK4, ABLIM2, TECPR1, BTBD6, KLHL40, PLD3, PRUNE1,
HNF4G, LGI2, RIPK4, SNX18, EMC4, KCNJ5, FLYWCH1, RORC, NFYA, PGPEP1, DEF8, FAM170B, ACOT9, SERF2, HOXB5, C16orf89, PLXDC1, TASP1, PET100, KRTAP4-8, MIR4460, DARS2, ENPP1, RHOF, PDIA5,
XG, TSN, S100G, FITM1, CIRSR, CDC42EP2, RAD52, IL6R, TMSB4X, PRMT1, LLGL1, IGFBP1, AK3, ROCK2, MTFP1, RAD51AP2, TM4SF20, DNHD1, PROKR2, OR13D1, RASEF, ABHD13, RNF220, EEF2, INSYN1,
PITHD1, PRNP, TTC9, OR1J1, RRM2B, BCCIP, GTF2H4, CDC25C, BRWD1, LAMTOR3, FAR2, PDIA3, SYNGR3, CDH20, CNTRL, ATP6V1G3, IRF2, MAB21L2, MAPRE1, NLRP5, HGSNAT, FANCF, SS18L1, UBE4B, MAP9,
AARS2, SRP9, PHF21B, SURF1, RBCK1, BCL2L2-PABPN1, POLR2F, APEX2, PPP2R5A, SPSB2, C6orf89, TRIM35, TAS2R41, SOX10, GAK, LTB4R2, RCAN3, MIR130B, TNFRSF10D, SYNCRIP, C11orf97, ENAM, VPS45, SERPINI1, KCNK16,
HNRNPUL2, IL13RA2, RNF41, EIF2S3, RAB4B, NT5C3B, ORC1, MIR4765, PSMA4, C1QC, KRABD5, YIPF6, LMNTD1, RIPPLY1, WFIKKN2, TTC28, LAMB1, RPS6KA6, GREM2, ZNF622, MT1B, MIR7-3, SPMIP7, CFAP221, KLHL42,
MTHFSD, TEX19, ZNHIT2, NCAPG, VAPA, ADCK2, PCSK4, SPATA31H1, BPIFC, SNW1, JPH2, FKBP11, SCN7A, RAB14, SLC1A5, MIR6834, UBAP2, GATD1, ADGRA2, KIF3A, TMEM232, SEMA6B, NSRP1, TKT, UBR7,
ZNHIT1, CIMAP3, NDUFB1, USHBP1, LYZL1, CXCR6, H2BC4, FANCA, GAPDH, IQCN, NEDD9, CLTRN, OR10T2, SHFL, RAET1E, GPR101, ATP12A, VPS37C, MAF1, ATP11B, FRMD7, NIT1, CLIP3, AKAP5, OR51G2,
MIR4633, SPINK5, SNUPN, CCDC28A-AS1, GJC2, TRPM4, PRRT2, STAMBPL1, THAP5, CASTOR3P, DNAAF10, CDK9, SYT15, ENOX2, PAK4, ITPRIPL1, OTP, VPS33A, CCT8, GPX4, MIR181C, MIR200A, TMEM107, FARP2, LRFN5,
KRT1, ANP32B, MIR1323, CCNH, REXO4, MIR6072, MIR5093, ADD2, SOCS1, PRSS3, FIBIN, OR7C2, CPA3, KRTAP20-2, DPPA2, MMP8, USP9Y, NHLH2, MB21D2, MIR3186, PKLR, CST8, SHISA2, AMPD3, TPPP3,
ZCCHC4, KAT6A, OCIAD1, CYB561A3, TARP, CCL23, BCHE, MIR6769B, TC2N, HNRNPL, TAMM41, GNL3, ZNF136, CLSTN2, RLN3, NOL4L, SERPINF2, PORCN, HOXC8, DHRS9, TMEM205, LHCGR, POLD2, PRPF6, RASSF2,
RANGAP1, KRT74, FGFR3, SIRT5, NOTCH1, ILK, GRIK3, ZBED2, WIZ, TMIE, MIR1184-3, SESN3, PRDM8, FCRL1, ZFY, LIX1L, LENG8, ZNF157, RASL12, MIR3148, LGALS7B, FLG2, AADAC, RBMXL2, CCDC59,
RTCB, ZNF600, PROB1, HAS3, RBMX2, LIMD2, ATP6V0E2, ITGB4, SLC25A31, TGM7, PSMA7, CYFIP1, CC2D1B, MARK3, SPATA32, TAF6, TMCO6, ITSN1, OR1N2, OR6X1, SORBS2, TMEM151B, PCBP3, EIF2S2, CGA,
EN1, MRPL35, RBMS2, MT3, SRP19, ZNF726, XRCC4, SACM1L, TPGS1, DUSP6, NKX2-3, TPGS2, ACAA2, MRPL2, KCNF1, RAI14, C3, NMRAL1, ZNF559-ZNF177, VEPH1, PRSS57, CALML3, SF1, TMEM132D, THG1L,
MAGED2, ARFIP1, ZNF222, GPR78, SPANXD, PAX3, MIR4514, NLRP8, CEP85, TSLIG3C, TRIM59, TOPBP1, NGEF, MPC1L, LBH, TMEM11, STT3A, SLC22A9, POU1F1, REEP2, SF3B5, CDAN1, PLEKHG4, NOD1, GAS1,
CPQ, AMN, BLOC1S2, CIMIP5, CYP4V2, CPT2, TMBIM6, ITGAV, SLC7A8, FREM3, OR4C45, CBR3, CHRAC1, SAMD15, CCL26, PHF21A, RHOT1, FAM151B, MIR592, HES2, METTL1, SPDEF, AIM2, MIR4267, SNX30,
AXDND1, NUP43, PRSS42P, SHC3, RPUSD4, SMIM9, IL17C, IL17B, SLC36A2, UBE2G1, FKBP8, CPSF6, MIR4270, SSTR4, TUBG2, GPR26, PPP1R12C, SLC25A53, ZNF662, NHLRC4, ADISSP, ZBTB7A, TCEAL5, PEBP1, MIR585,
BBS12, NPLOC4, POMGNT2, SF3B1, MAPK3, CRACR2A, KRTAP7-1, OPRD1, FMR1NB, MIR626, CDS2, ZNF827, BRD8, PRPS1L1, WEE2, LSM11, STAT1, LOX, VARS1, TMEM127, TRIM34, OR5AS1, MSS51, FAM9C, ALDH1A3,
HMBS, GCKR, SSX4, GNA12, CA10, SCN8A, KNSTRN, RGR, RIN2, MIR4663, TMPPE, RPL7L1, HMGCLL1, CYP51A1, PRPF38B, RNF111, TUFM, APCDD1, OPHN1, ANXA2R, RARRES2, MESD, SCIN, GPRC5D, ANG,
AGRP, ARHGAP4, ITGB3, EMC1, SLFN5, SYDE1, NPEPPS, OCM, TTLL6, ZBED4, FCHO1, ZNF185, GGCT, NUP58, CABLES2, ANKHD1, ANKK1, TRIM52, ART5, TRPV2, CMYA5, SLURP1, ZBTB8B, MIR4506, GDF11,
MYBL2, OSBPL9, MSN, TRPM2, HCFC1, GPC2, RADIL, CLDN12, CDH3, USP17L4, MDH2, CLIC6, TMEM160, MIR6885, OCLN, GLO1, KBTBD4, RPS13, REPS1, PAXBP1, EIF3E, POLR1G, MED9, ZNF425, PRAC1,
POTEF, ALDOA, FAM186A, PEG3, B3GNT2, MIR204, MRPL3, MIR7515, ATRNL1, DHRS13, H2AC20, ZNF410, SLC7A6OS, MIR6759, SFRP4, RHOXF2B, TNKS, NT5C1B-RDH14, TUBB6, CTSO, PAFAH1B1, MIR302F, METTL18, FAM184A, INTS12,
TCP11X2, ZNF419, CDK13, SGIP1, ITGB2, NRIP2, EGFL6, SIPA1L1, MST1L, PHLDA3, CSF3, ST6GALNAC6, PACRG, PIEZO1, DENND3, LGALS12, ITGB1BP1, DDX28, SACK1C, CCR9, CIMIP6, SYNE2, SART1, CD177, HEY2,
PPP5C, COL4A6, MIR6510, KCTD16, PCID2, FGD3, MIR1261, LIPE, ITPRIP, BPIFB3, PPME1, CMTR1, KIF4A, CAPN15, PCDH18, SLC25A28, AQP4, WDR4, NSMCE4A, CBLN3, CSGALNACT1, NARS2, B3GNT5, ZBTB1, DPAGT1,
SMC4, HSPA2, ELANE, CREG1, H3-3B, ACSM1, MIR4664, TMEM65, HNRNPA1L2, TMEM33, WDR5, OR5T2, SSR4, UTP20, MIR875, HTR1D, CCT4, UTRN, ZNF529, MIR6131, AP3M2, ZNF324, MIR548AL, MIR199A1, PRAME,
MIR1537, ZNF493, TEX10, EEIG1, ITGA1, MOB3C, ABHD8, COL8A1, TSSK4, AGAP1, MRPL42, ABCB7, NDUFB5, PFDN6, SCAF11, CDH1, KCNV1, TNR, PLP1, CCN1, ZNF280A, RAB11FIP3, IDE, GPN2, SLC25A25,
MIR30A, INTS6, TNPO1, MED16, AVPI1, RBMS3, ZDHHC13, LRRN4, LDLRAD1, ATOH1, ADGRG7, MRTO4, MAP3K19, GLUD2, CXCL1, KLHL21, KDELR3, RNF8, MIR8072, LDB3, CCDC9, SMAD3, 401052, ELOVL2, RALGPS1,
MAFA, OR51B6, PPFIA1, HMG20B, PCDHB8, RERG, CER1, STN1, TAF1D, RCSD1, IGLON5, NIN, KANSL1, HPR, ZNF578, TMEM9B, XTBD1, EDDM3A, C1QTNF7, MIR520B, ERLIN2, MIR3171, POLR2B, ASB13, APLP2,
TRIM39, COG1, TENM3, CBY2, TIGD2, H4C3, TMEM14B, MIR539, CAND1, HOXD1, CCDC82, TEX38, ULK1, APOBEC3F, HAPLN3, VBP1, EMC9, MIR6804, TNIP3, SRXN1, PJVK, RAD21L1, KRT10-AS1, H2BC3, EFCAB11,
LYPD3, SCRT2, RBP3, SLC25A44, DEFB116, GRN, DDX46, WSCD1, SLITRK6, C4orf17, KRTAP19-6, CEP63, PRC1, KLK3, SLC2A8, MFSD11, EPB41L1, XYLT2, ATOH8, SLX4IP, ZNF350, FANCD2OS, NSD3, H3-4, BRCA1,
MIR147B, FABP1, SLC17A6, LSM14A, ARL5A, SCAMP5, NME3, TRAF2, ZNF587B, CD300A, CCDC7, NDST3, SLN, NPTX1, ALG13, RABGEF1, SAP25, TSSK6, CXADR, GMPS, SFTPB, ZNF764, RICTOR, AASS, MYADM,
HAUS7, MEOX2, FCN3, ZNF85, SERINC2, POU2AF1, TUT4, UQCR10, STRBP, DNM2, DNAH12, GSTK1, NAA10, CDC34, TRIM64C, CHCHD6, CIDEB, STAB1, OIP5, PDGFC, IFNL1, HRG, MIR23C, DSN1, C5orf22,
METTL2B, PFKM, TMSB4Y, BNIP3L, ZMAT2, HSP90B1, SNX24, ZNF76, MIR3691, ASPNAT, KIF11, OSER1, REL, NDUFB3, MSTN, SC5D, CDK11B, FAM47E-STBD1, ASCL4, ALG3, SEPTIN9, TMEM31, SIX2, RPN1, FAM217B,
METTL3, CYTH3, MIR5195, ZDHHC3, TAC1, TMEM132B, OMP, CARMIL3, KCNH1, MEPCE, HACL2, ERCC6, CBLN4, SUN1, GSTA4, ZNF311, ATP7A, ELOVL3, DIMT1, PLEKHM2, FOXK1, LZTS1, FZD1, ZNF468, BLM,
SF3A2, OR1S1, COX7B, KCND2, MIR7151, FGFR1OP2, MIR936, CCSER1, PMM2, LINC02906, ELP3, PAX1, MIR7160, KRTAP4-3, ATG4C, MYBBP1A, SRGAP3, CXorf58, ESM1, ZNF518A, HNF1B, MIR3907, MIR6795, MT4, CAT,
MIR6788, KRT25, PDE6D, RNF139, CLEC4D, PRSS23, AK7, LYG2, RFX3, NUP35, PRRC1, ZNF501, CD300LG, GSN, THOC5, CCN4, POLR1E, MRAP, VTI1B, TTC9B, CIDEC, GSTM3, GATA4, SIRT7, MIR5695,
ZNF215, MIR484, MROH2B, IMPA2, CA9, LHX5, NEUROG3, MT1H, CLDN11, PGAP6, USH1G, OBSL1, PCNT, SIGLEC14, SPAG4, MCEMP1, FDCSP, MIR5696, ACR, GRAMD1C, GALNT3, KBTBD11, CYP2D6, TBL3, MIR4749,
PLCL1, UBE2V1, MIR122, MCTP1, DHCR24, SEMA5A, COMMD9, WSB2, CUEDC1, RWDD2B, TFAM, MIR34B, NDNF, PNMA8A, CD44, PDIA6, ZCCHC7, ABHD14B, STK33, FAT1, GNAI1, DMRTA1, TMEM82, MIR7845, LIPN,
ACP2, MFHAS1, 100616177, SLC7A5, MIMS1, PROS1, MIR548X2, DDX27, HIPK2, LARGE2, RRP8, FAM81B, DACT3, WNK4, CD72, DSEL, KARS1, ASCL1, RPA3, CLDN23, NEURL1, TREML4, KDM3A, MIR4425, ZNF22,
MIR671, MICOS13, ZNF354B, STK32A, THBD, ANKRD18A, FAM162B, C2orf66, RBM6, MIR4508, MEF2D, RAE1, ADAMTS17, CKAP2, LEMD3, DNAJA2, STEAP2, HOXC11, TFAP4, FGA, ZNF433, KIFBP, OR10A5, POU4F1, ASPHD1,
ANAPC11, MMEL1, CD3D, HDAC5, DCST1, MINAR1, SLC5A8, RMDN1, DDX42, RHEB, CHPF2, VSTM2L, PDZD2, MIR1914, KDM6B, LAIR2, YIPF2, PIGW, MIR2682, PRM2, CD200R1L, MIR940, NCAPH2, BMAL1, MBOAT4,
ZNF93, FCAMR, NPY2R, H3C4, FERD3L, PCSK2, NDUFA12, CROCC, SLC5A6, MIR379, S100A10, COPS3, CELF5, RTL9, CTNNA3, KRTAP9-9, MARCHF11, LINC02910, NUDT1, CHD7, RNASEK, PWWP2B, EPB41L4A, GPATCH2L, RACGAP1,
C5orf34, CHCHD1, ENTREP1, FAM24B, BEND4, SF3B3, DMP1, KRTAP20-3, SLC7A10, FOXL2, LYRM4, CAD, FNDC8, MICAL1, RD3, DDX39A, RTTN, USP5, LFNG, BANF1, PRMT2IP, CHCHD2, AFG2B, SNRNP35, EIF3A,
RANBP3, MIR1-1HG, SYNE1, OR52B6, STK10, SLC35F5, CCDC22, LACTB2, LILRA4, LY6G6F, LY75-CD302, KRTAP13-4, C9orf163, TCAIM, TBC1D30, KRTAP19-7, DHPS, TRIM2, ACTN1, MIR5587, CMC2, RNF223, MIR6128, MIR4418, DGKH,
TULP4, CENPV, CRACDL, MIR153-1, TMEM26, TTYH2, GTF3A, WASL, CTC1, UBE2M, ACTR1A, SNTG2, GNG7, CTSZ, CPOX, ALAD, ZFP64, ADAMTS9, EZH1, NOSTRIN, TENM4, IGSF1, MIR4251, C9orf72, CHRM4,
PAGE1, SNN, DGAT2, JDP2, CSTF2T, GMPR2, SMIM17, MROH7, RIMKLB, GPR83, TEKT3, ABCA7, ZNF689, USE1, DEFB105A, MRPL57, AIPL1, TRA2B, HUS1B, AP2A2, BPNT1, NUDCD1, CIZ1, NPTX2, RAB4A,
DAD1, FBXL15, MAGOH, CRK, TSLIG3B, SGK3, C1orf94, MIR8054, RIPK1, KLF11, CDR2, SEC61A2, AIG1, ATP6V0B, ZBTB8A, MAPKAPK2, MIR1281, IL17F, MIR4690, IFNA10, CCDC92, PCBD2, PAFAH2, JTB, SIRPB2,
GOLGA4, SSPOP, SCYL2, OR6M1, PRAMEF12, MGRN1, GATA3, OR5M1, SGSM2, PRMT6, MIR1199, PPFIA2, OR10H3, DPY19L2, MIR454, HDGFL2, ARHGAP27, GPR85, SPIN1, INTS11, OR52L1, AADACL2, SCAPER, ZNF337, UCN,
PYGO1, LILRB4, BTBD16, MIR8087, MIR5572, PPP2R1B, PLOD1, SOST, TTC29, CCSER2, GPR107, APIP, CIAPIN1, DNM3, WDR82, MBLAC2, PRR15, CTSA, DCAF12, TRIM55, RCN1, KLHL15, OBSCN, ATP5MGL, MEF2C,
POU2AF3, MIR378E, GLIPR1, ACOT1, VN1R1, CDC42BPB, MYT1L, LRRC38, CCL13, ARHGEF16, TEX50, ABCG8, GTF2H3, FBXW2, DCSTAMP, DOC2A, MAL, JMJD1C, TMEM143, CTSF, STUM, TPD52L1, MASP2, MIR3616, PGAP1,
PIPOX, TCEAL1, ERMP1, METAP2, SDK1, LIPJ, SPATA12, STX18, CAPN14, HBZ, LTBP2, ADAMTS14, RESP18, OR2V2, KRT6C, LSM14B, MIR4525, TNRC6C, BNC2, NLRP9, CTCF, TMED5, FSCN2, RBMS1, ATP11AUN,
DLG5, ABCC9, SLC12A4, MTM1, CNPY2, CAPS2, CLIP1, PDE6G, ISX, SLC36A3, MRAS, ELAVL2, XKRY, SUZ12, IGF2R, EEFSEC, GCFC2, GDF9, MIR6502, RABL6, GCNT3, PRSS16, ASGR1, MAP1LC3A, COPS8,
OR13G1, LCN1, RLIG1, TADA1, KCNN3, AMN1, TJP3, CLMB, PLSCR1, OR7A10, DCLRE1C, PHF6, ACTL6A, PCYT1B, HMGCL, LINC03106, JPH1, RBM44, MIB1, SLAMF6, TM2D1, COQ6, DYTN, CHTF18, AHCY,
LINC02982, CPLANE1, PEAK1, PARP1, FOLR3, MIR320B1, NUBPL, HDDC3, LCE1F, ALKBH3, POLG, STAMBP, LINC02875, MIR1185-1, SSR1, POLR2H, MRPL11, TNS3, C16orf54, MIR6080, UBE3B, FCF1, CXCL14, CUTC, STRN,
CSPG5, UGT2B11, NLGN4X, TSPOAP1, IBTK, LETM1, TMIGD2, MIR4637, NUP205, ST3GAL2, MAP3K10, RFX5, GARRE1, PLB1, NRN1L, ONECUT3, UPF1, NOX3, MIR6849, MIR7109, QPCT, KRTAP5-7, MFAP3L, ALKAL2, OS9,
MIR433, H2AC1, C19orf44, PCDH19, LHFPL3, TALDO1, XPOT, PARVG, PSMC3, IGFBP4, KHDRBS3, NCBP2, TGS1, KCNIP2, TEKT1, FLJ25363, PLA2G2E, CSNK1D, ARRDC5, SOHLH2, MYLK3, CDC123, VPS35L, DMRTA2, IBSP,
SETD1A, PRDM7, TSPAN15, RRP7A, SNAI2, HCAR2, VPS52, RSPO2, MUC2, OR8J1, PSMG4, SLC29A3, CHD4, RAD9B, CD2AP, CNRIP1, AP1S3, CHRNA5, CAVIN4, RBM26, PILRB, FBXL7, ACKR4, SOSTDC1, ADGRF1,
FOXRED1, DEFB107A, STAC2, MIR4288, BOLA3, ANKRD11-AS2, CD69, YBX3, TMEM63C, MIR891A, C5orf52, RAPH1, ZNF679, EIF4EBP2, LGR4, MAVS, TCEA1, PPM1J, GPIHBP1, PTPRK, AGGF1, DHX37, AHDC1, MIR4668, MIR4455,
MIR3620, SMURF1, KCP, DMRTB1, ARHGEF39, TMPRSS4, FRS3, DNLZ, ZBTB37, VGF, EGFL7, PXDC1, CRY2, SOX9, OSR1, BSN, ESAM, COL13A1, OR8K5, PRP4K, IGSF8, ARFGEF3, KLF2, BICD2, KHDRBS2,
MGAT1, GRB7, SLC27A5, TMEM190, SYAP1, GMCL1, DSP, PRKCSH, MIR134, MIR939, MRPL15, MIR125A, MCOLN1, CCNT1, H2BC14, VXN, CLEC19A, RAB41, ILF2, OPLAH, OR1D5, MIR4706, NFXL1, DNAH1, GRIN3A,
KIF20A, OR5I1, YPEL5, GREB1, PIP4P1, FOXP3, SPEN, ZNF384, IP6K1, PACC1, PREX1, C5orf24, MIR384, COQ9, YWHAH, CRCP, DPF2, SERPINB7, H4C11, TCIM, MIR564, ZNF830, RTL5, PYROXD2, CRYGD,
MAGEA9, OR10J5, CHAC1, WDR11, EEF2K, MPP3, MIR4303, SAA2-SAA4, PNPLA2, LAMC2, CHAC2, FBXL5, AADAT, MAP2K7, ELAPOR2, LUM, ASF1B, MIR636, SLC22A12, S1PR1, PIANP, MIR520E, LPA, LNX1, MIR26A2,
PTCHD4, IL9R_X, PRKDC, EHMT1, C2orf72, KIFC3, EEF1D, JAGN1, RSPO3, MIR4502, TERB2, HSD3B1, USP17L7, SCGB1D2, SHOX2, TBC1D5, MRPL46, ANHX, SLC25A39, ANKRD13B, NKAIN1, SOX18, SLC35A5, ZNF329, RNF115,
HSD17B4, LPAR5, TOR2A, DYSF, ZEB2, MUC7, MIR4760, ZNF347, CHAF1A, ALDH2, MIR615, SLC2A4RG, TAGLN3, MIR5699, MIR943, CRYBB3, NOL12, PPIL4, FSTL3, ZNF48, SMAD7, MIR4639, APCDD1L, CCR5, WRAP53
